Organism: Rattus norvegicus
Source: Enrichr library DrugMatrix
Set type: genes differentially expressed in rat or human cells and tissues after a compound
Resource: https://ntp.niehs.nih.gov/drugmatrix/

Up-regulated or higher (367):
Itm2c, Psma6, Sptlc1, Hoga1, Dpm2, Farsb, Tceal8, Nr1h4, Ugdh, Ifngr1, Slc7a9, Pabir1, Snw1, Zfp746, Kdelr1, Hprt1, Cebpd, Gabarap, Scn1b, Dpys, Slc22a12, Gamt, Cisd1, Cdo1, Grpel1,
Grem1, Etnk1, Slc39a13, Irf2bpl, Rab11a, Apcs, Ctsh, Apoe, Epcam, Atp2b1, Tyrobp, Cr1l, Fcgrt, Cubn, Gsr, Cnn3, Psmd6, Rnf19a, Arf5, Gadd45a, Slc45a3, Park7, Cmc1, Vmp1, Anxa1,
Loxl1, Dync1i2, Pnrc1, Mtmr11, Per1, LOC103690178, Mpdu1, Ezr, Uqcrc2, Retreg1, Btg2, Rps20, Mrps7, Ube2b, Cpq, Hcfc1r1, Gpm6a, Cp, Vdac3, Churc1, Rnls, Bcap31, Spp1, Cib1, Rack1,
Pnp, Pdzk1ip1, Rps7-ps20, Gda, Nudt4, Dcn, Sdcbp, Fam111a, Pts, Gclm, Prlr, Tff3, Slc25a30, Nsa2, Txnip, Ywhah, Aifm1, Trmt2a, Gnb1, Septin4, Timm8a1, Rps17, Mmp14, Ankrd13c, Dpp4,
Ugp2, Tmlhe, Fkbp5, Vapb, Ndufa10l1, Esd, Usp2, Pth2r, LOC685548, Srsf5, Hand1, Ipo7, Spp2, Depp1, Cltrn, Mrpl28, Cldnd1, Ipmk, Rexo2, Cldn3, Psma2, Zwint, Uqcrh, Pebp1, Defb1,
Cndp1, Kank1, Pnrc2, Cox7a2l, Wfdc2, Prodh1, Rraga, Cdh1, Immt, Smad5, Tsc22d3, Rbbp7, Atp5pb, Rpl12, Rbis, Tmed10, Pnpla2, Eps8, Ifrd1, Tbca, Bach1, Slc25a33, Khk, Aadat, Fgl2,
Ppp1r1a, Psmb3, RT1-Da, Gem, Rps5, Acat1, Isyna1, Sae1, Cdc42, Ctla2a, Stx7, Furin, Cops9, Tgoln2, Cnot7, Sub1, Hopx, Cd74, RGD1564906, Crym, Ddi2, Dusp7, Inmt, Adra1b, Mtch2,
Ctsl, Gc, Clec4a3, Pxmp4, Rps8, Zfp638, Gucy1b2, H1f0, Wbp1l, Rpl13a, Prdx1, Ctss, Rbp1, Fhl1, Aspa, Ypel3, Acss2, Hnrnpk, Tomm20, Gstp1, Dlc1, Anapc5, Washc3, Glul, Pck1,
Ptcd3, Calb1, Ndufb5, Xylb, Kiaa1191, Clcnka, Psme1, Hmgb1, Igfbp3, Stt3b, Ybx1, Snrpb, Calml4, Calm2, Sctr, Itprid2, Acta2, Klf15, Kmo, Cyb5a, Lamtor1, Abhd17c, Eef1b2, Cd53, Tob2,
Lgals3bp, Hnmt, Lamp1, Rpl21, Rpl23, Fam120a, Rpl6, Sar1b, Mif, Egf, Atp6v1a, Akr7a3, Enpep, Abca2, Dis3l, Arf4, Gchfr, Adh1c, Tsc22d1, Herpud1, Slc22a2, Agxt2, Resf1, Ostf1, Cltc,
Rnf128, Gsta3, Aif1, Zfp354a, Pex5, Trak1, Arhgdib, Mfn2, Rdh16, Fth1, S100a9, Myh9, Cryab, Bsg, Slc17a5, Gpx3, Sypl1, Ehhadh, Ndufs6, Crem, Umod, Snx5, Ndufb11, Spcs3, Slc25a4,
Tsku, Rarres2, Wbp2, Zfand6, Bri3, Rps10, Rab29, Tgm2, Slc7a12, Gclc, Anxa5, Acsl4, Ccn2, Tmub1, Snrnp200, C1qa, RT1-DMa, Plac8, Ppp1r1b, Atp5mf, Rps6, Hrk, Osgin1, Mgp, Ndufa3,
Rpl10, Picalm, Tmem256, Fam162a, Hacl1, Etfb, Emc3, Abt1, Gng13, Lamtor2, Ndufb8, Ssrp1, Zfp36, Fxyd2, Lgals8, Slco1a1, Ndufs2, Wdr1, Slc25a25, Lyz2, Sdhd, Rhog, Ccl6, Avpr2, Ibsp,
C1qc, Imp4, Son, Trim28, G6pc1, Rpl35a, C1qb, UGT1A6, Derl1, Tmem252, Rpl39, C2cd5, Stn1, Golga7, Fcgr3a, Acadvl, Prdx2, Ndfip1, Sdc2, Vps29, Sult1c2a, Krt7, Pacc1, Atp6v1f, Dpp7,
Klf9, Gatm, Rin2, Trap1, Sod1, LOC120101643, Cdkn1a, Amfr, Pyroxd2, Aldh6a1, Ap2m1, Khdc4, Clta, Rpl32, Gsta2, Cpt1a, Tpt1

Down-regulated or lower (233):
Acaa2, Acadl, Acadm, Acsm2, Actl6a, Acy1, Adamts1, Adora3, Ahcy, Akr1a1, Anpep, Apoo, Araf, Arpin, Arv1, Atp1b1, Atp5f1c, Atp5mc1, Atp5mc2, Atp5mc3, Atp5po, Atp6v1c1, Baat, Babam1, Banf1,
Bckdhb, Bckdk, Bkgd, Bola3, Bpnt1, Bzw1, Capn15, Card19, Cbs, Ccl2, Cd63, Cdhr5, Cdipt, Cept1, Chkb, Chmp6, Chst10, Ciapin1, Cisd3, Coa5, Commd5, Comt, Coprs, Cops6, Copz1,
Crtap, Cryz, Csrp1, Cstb, Ctdsp1, Cxcl16, Cycs, Cyp2e1, Dab2ip, Dapk1, Dcxr, Degs1, Dmgdh, Dnpep, Dohh, Dstn, Dusp2, Ehd1, Eif4e, Eif4g2, Ephx2, Erlec1, Espn, Exosc4, Faap24,
Fads1, Fahd2a, Fat1, Fibp, Flna, Fmo3, G0s2, Galnt11, Gatad1, Gfm1, Ggh, Ghdc, Glb1, Glod5, Grhpr, Gstt3, Gtf2b, Hadh, Hao2, Hexa, Hint3, Hmga2, Hmgn1, Hrg, Hspa8,
Hspe1, Id3, Igfbp5, Inhbe, Itpa, Jun, Kbtbd4, Kctd6, Kgd4, L3mbtl2, Ldha, LOC100125365, LOC690109, Lrp2, Lrpap1, Lsm14a, Lyar, Lyplal1, Mapt, Mcrip2, Mgat3, Mmp2, Mpc1, Mrfap1, Mrpl16,
Mrps12, Mrps23, Mrps5, Msrb1, Nap1l4, Nit2, Nlgn2, Nme6, Nptxr, Numb, Pacsin2, Pah, Papss1, Pbld1, Pcca, Pdcd6ip, Pecr, Perp, Pgk1, Phpt1, Pitpnb, Pkig, Plpbp, Popdc2, Ppfibp1,
Ppp1cb, Ppp4r3a, Prc1, Prodh2, Prph, Prpsap2, Psmc2, Psmd13, Psmd4, Psph, Rab3a, Ranbp1, Ren, Retsat, Rfc1, RGD1561181, RGD1565157, Rhoc, Rida, Rmnd5a, Rnf10, Rps15, Rps19, Rrm1, Rrp7a,
Rtl8a, Samm50, Sars1, Sc5d, Scamp2, Sccpdh, Scn4a, Sdhb, Selenop, Septin2, Sert1, Sertad1, Sesn1, Sf3b2, Sfrp2, Sh2b1, Slc19a1, Slc25a45, Slc37a4, Slc3a1, Slc7a7, Smagp, Sod2, Sostdc1, Sparc,
Sptbn1, Stard10, Dst, Tacr1, Tagln2, Taldo1, Tbc1d14, Tcp1, Tfam, Timm13, Tmed9, Tmem14c, Tmem176a, Tmem223, Tmem51, Tmt1a, Tns1, Trappc1, Trim32, Tsen15, Tst, Tubb4b, Txn1, Txndc15, Uap1l1,
Unc45a, Uso1, Vdac2, Vim, Vps51, Wsb2, Zfp36l2, Zfx

Gene set: Diclofenac-10 mg/kg in Corn Oil-Rat-Kidney-3d
